# Genes Up-Regulated In Genes Changed In HDACi 106 Treated Vs Untreated Healthy Donor Blood Cells GSE30933

Organism: Homo sapiens
Source: Enrichr library HDSigDB Human 2021
Set type: gene signatures collected for Huntington's disease research
Resource: https://www.hdinhd.org/

Genes (1727):
AASDH, ABCA7, ABCB1, ABCG1, ABHD18, ABHD8, ABLIM1, ABRAXAS1, ABTB1, ACAP2, ACKR2, ACP1, ACP6, ACTRT3, ACVR1, ACYP1, ADAM28, ADAMTS4, ADAMTS6, ADAMTSL5, ADARB1, ADCY4, ADD3, ADGRA2, ADGRL1,
ADIPOR2, ADM2, ADNP2, ADO, ADPRM, ADRB2, AFF4, AGO2, AGRN, AGTPBP1, AHR, AK1, AKAP13, AKAP17A, AKAP17BP, AKAP7, AKAP8L, AKIRIN1, AKR1C1, AKR1C2, AKR1C3, AKR1C4, ALDOC, AMD1, AMFR,
AMN1, AMOT, AMZ2, ANAPC16, ANG, ANK3, ANKDD1A, ANKHD1, ANKHD1-EIF4EBP3, ANKMY2, ANKRD17, ANKRD26, ANKRD55, ANKRD6, ANKZF1, ANXA1, ANXA11, ANXA2R, AP2B1, AP3M2, AP3S1, AP4B1, APAF1, APBA2, APBB3,
APLP2, APOLD1, AQP3, ARAP2, ARAP3, ARFGEF1, ARG2, ARGLU1, ARHGAP12, ARHGAP32, ARHGEF10, ARHGEF12, ARHGEF7, ARID2, ARID4A, ARID4B, ARIH2, ARL14EP, ARL3, ARL4A, ARL6IP6, ARMCX2, ARMCX3, ARMCX5-GPRASP2, ARRDC2,
ASAP3, ASB6, ASCC1, ASF1A, ASGR1, ASNS, ASNSD1, ASPRV1, ATG5, ATL1, ATL2, ATP11B, ATP1B2, ATP23, ATP2B4, ATP6V0A1, ATP6V0E2, ATP6V1E2, ATP7B, ATP8B2, ATRX, ATXN1, ATXN3, AVIL, AVPI1,
AXIN2, B4GALNT4, B4GALT4, B4GAT1, BACH2, BAG3, BAIAP2L1, BAMBI, BCL11B, BCL6, BCL9, BCOR, BET1L, BEX3, BICDL1, BIRC2, BIRC3, BIVM, BLOC1S4, BMERB1, BNIP3L, BNIPL, BORCS6, BPGM, BRD10,
BRD2, BRD4, BRK1, BRMS1L, BRSK2, BRWD1, BSPRY, BTG2, CA2, CAB39, CACHD1, CADM1, CADM4, CALM2, CALY, CAMK2G, CAMK2N1, CAMK4, CAMLG, CAMSAP1, CAMSAP2, CAMTA1, CAPN5, CAPN7, CAPRIN2,
CARD10, CARD19, CASC3, CASP2, CASP8, CASP8AP2, CASZ1, CAVIN1, CAVIN2, CBR3, CBX2, CBX4, CBX7, CCDC112, CCDC28A, CCDC66, CCDC92, CCL20, CCM2, CCM2L, CCNA1, CCNB1IP1, CCNC, CCND2, CCR4,
CCR9, CCSER2, CD1D, CD2AP, CD44, CD46, CD5, CD53, CD55, CD69, CD82, CD86, CD96, CDC14A, CDC14B, CDC14C, CDC37L1, CDC42EP3, CDC42EP4, CDC42EP5, CDC42SE1, CDC42SE2, CDC50B, CDC7, CDCA7L,
CDH23, CDK11A, CDK11B, CDK2, CDK9, CDKL3, CDKN1B, CDKN1C, CDKN2AIP, CDKN2C, CDKN2D, CDR2, CDS1, CEBPZ, CELF2, CEMIP2, CEP68, CEP70, CEP85, CEP85L, CEP95, CERK, CES1, CES1P1, CGGBP1,
CGN, CGRRF1, CHCHD7, CHD7, CHD9, CHGB, CHMP1B, CHMP7, CHST7, CHTF8, CIB2, CKAP2, CKB, CKLF, CLCN3, CLDN12, CLDN7, CLEC12A, CLEC1B, CLEC2D, CLEC5A, CLIC5, CLIP3, CLK1, CLN5,
CLSTN3, CLYBL, CMTM4, CMTM8, CNFN, CNGA1, CNN2, CNN3, CNOT2, CNOT7, CNST, CNTNAP1, COA5, COG3, COG6, COL18A1, COL1A1, COL9A2, COMMD6, COQ10A, COQ3, CORO6, COX19, COX20, CPD,
CPEB1, CPEB3, CPT1B, CPT1C, CR2, CRBN, CREB1, CREBRF, CREBZF, CRIP2, CRISPLD2, CRLF3, CROCC, CRY1, CRY2, CRYGS, CRYZL1, CSNK1A1, CSNK1E, CSNK1G3, CSRNP1, CTIF, CTNNAL1, CTNNB1, CTSF,
CUBN, CUTC, CXADR, CXCL5, CXCL6, CXCR4, CXCR5, CXCR6, CXXC4, CYB5R1, CYFIP2, CYP1A1, CYP1B1, CYP2R1, CYP2U1, CYP4F22, CYTH1, DACT3, DAGLB, DBN1, DBNDD1, DBR1, DBT, DCAF6, DCAKD,
DCLRE1A, DCPH1, DCTN6, DCUN1D1, DCXR, DDAH2, DDIT4, DDX17, DDX3X, DDX46, DDX50, DEK, DENND2C, DEPDC7, DEPP1, DERPC, DEXI, DGKD, DGUOK, DHDH, DHRS1, DHRS13, DHX40, DIDO1, DIXDC1,
DKK3, DLK2, DLL1, DLL3, DNAJB1, DNAJB2, DNAJC30, DNHD1, DNM1, DOCK3, DOCK9, DOK4, DPH5, DPYSL3, DPYSL4, DSTYK, DUSP1, DUSP14, DUSP16, DUSP2, DUSP6, DUSP8, DYNLL2, DYNLT3, DYRK2,
DYRK3, EAPP, ECRG4, EEF1A2, EEF1D, EFHD1, EFNA1, EFNA4, EFNB2, EGR1, EGR2, EHD1, EID2, EIF2A, EIF2S3, EIF2S3B, EIF4A2, EIF4G3, ELAPOR1, ELAPOR2, ELF1, ELF2, ELFN2, ELMO2, ELOVL3,
ELOVL4, ELOVL5, EML4, ENO2, ENPP4, ENPP5, ENTPD4, EPB41, EPB41L5, EPG5, EPHA1, EPHB6, EPHX2, EPM2AIP1, EPS8, ERBB3, EREG, ERN1, ERP27, ERRFI1, ESPN, ETFB, ETS1, ETS2, ETV3,
EVA1C, EVL, EXTL2, EZR, F12, F2RL1, F5, FADS3, FAF1, FAM107B, FAM117B, FAM120B, FAM131A, FAM13A, FAM13B, FAM168B, FAM181B, FAM184A, FAM216A, FAM234B, FAM241B, FAM43A, FAM50A, FAM53C, FAM8A1,
FAN1, FANCE, FASLG, FBLN2, FBLN5, FBXL14, FBXL15, FBXL16, FBXL5, FBXO2, FBXO3, FBXO32, FBXO34, FBXO9, FCGR2A, FCRLB, FER, FERMT2, FEZ1, FGD3, FGF11, FGF9, FHL1, FIGNL1, FILIP1L,
FLI1, FLNB, FLOT1, FLT4, FLYWCH1, FNBP1L, FNBP4, FOS, FOXA3, FOXC1, FOXD1, FOXD2, FOXJ3, FOXO1, FOXO3, FOXO4, FPR1, FRAT1, FRMD6, FRMD8, FRMD8P1, FSD1, FXYD1, FXYD2, FXYD7,
FYCO1, FYN, FYTTD1, FZD3, G3BP2, GABBR1, GADD45A, GADD45B, GAL3ST4, GALR2, GAMT, GARRE1, GATAD2B, GCAT, GCHFR, GDPD3, GDPD5, GFI1, GFPT2, GGPS1, GID8, GIT2, GK5, GLCE, GLIPR2,
GLO1, GLS, GLS2, GMCL1, GMCL2, GNA11, GNA13, GNB5, GNE, GNG11, GNG2, GNG7, GNG8, GNL1, GNPDA2, GP1BB, GPAT3, GPC2, GPC3, GPD1L, GPHN, GPHRA, GPHRB, GPN2, GPR160,
GPR171, GPR18, GPR65, GPRASP2, GPRIN3, GPX3, GRAP, GRAPL, GRIN3B, GRK5, GRPEL2, GSE1, GSPT2, GSTM3, GSTO2, GTF2A1, GTF2A1L, GTF2B, GTPBP3, GZMA, H1-10, H1-2, H1-3, H1-4, H2AC18,
H2AC19, H2AC20, H2AC4, H2AC8, H2AJ, H2BC11, H2BC13, H2BC18, H2BC5, H3-3A, H3-5, H3C13, H3C14, H3C15, H4C1, H4C11, H4C12, H4C13, H4C14, H4C15, H4C16, H4C2, H4C3, H4C4, H4C5,
H4C6, H4C8, H4C9, HABP4, HBA1, HBA2, HBB, HBD, HBQ1, HDAC3, HECTD2, HECW2, HELQ, HERC1, HERC4, HERPUD2, HES6, HEXIM1, HIF1A, HIP1R, HLTF, HNRNPDL, HNRNPH1, HOOK1, HOOK2,
HOXB7, HOXC4, HPCAL4, HPD, HPS3, HRK, HSD17B6, HSD17B8, HSDL2, HSF2, HSPA2, HTRA1, ICAM2, ICAM4, ICOS, ID2, ID3, IER3, IER5, IFNAR2, IFNGR1, IFRD1, IGIP, IGSF3, IL11RA,
IL16, IL18R1, IL18RAP, IL19, IL1A, IL20, IL24, IL3RA, IL6ST, IL7R, INO80D, INSIG1, INSIG2, IQCN, IRAK2, IRF2BP2, IRF6, IRS2, ISCU, IST1, ISYNA1, ITGA1, ITGA5, ITGB1, ITGB1BP1,
ITGB1BP2, ITGB7, ITK, ITM2C, ITPR3, IVNS1ABP, IZUMO4, JAG2, JAK1, JAKMIP3, JAML, JARID2, JAZF1, JMJD1C, JMJD7-PLA2G4B, JOSD1, JSRP1, JUN, JUP, KANK3, KAT6A, KAT8, KATNAL1, KBTBD11, KBTBD3,
KCNA3, KCNH3, KCNS1, KDELR3, KDM5A, KHDC4, KHDRBS3, KIAA0319, KIAA1958, KIF1A, KIR2DL1, KIR2DL2, KIR2DL3, KIR2DL4, KIR2DL5A, KIR2DL5B, KIR2DP1, KIR2DS1, KIR2DS2, KIR2DS3, KIR2DS4, KIR2DS5, KIR3DL1, KIR3DL2, KIR3DL3,
KIR3DP1, KIR3DS1, KISS1R, KLC1, KLF10, KLF12, KLF2, KLF9, KLHDC1, KLHDC2, KLHL22, KLHL24, KLHL3, KLHL32, KLRC1, KLRC4, KLRD1, KLRG1, KMT2A, KMT2C, KMT2E, KRAS, KRT18, KRT2, KRT73,
L2HGDH, L3MBTL3, LACTB2, LAMA5, LAPTM4B, LATS2, LAYN, LBH, LCOR, LDLRAP1, LEF1, LEPROTL1, LILRA5, LIMS1, LMBR1L, LMBRD1, LNX2, LPAR6, LPIN1, LRATD2, LRCH3, LRCH4, LRG1, LRIF1, LRIG1,
LRP11, LRRC1, LRRC20, LRRC56, LRRC8D, LSMEM1, LTC4S, LY9, LYPD3, LYRM7, LYSMD2, LYST, LYZ, LZTS3, MADD, MAGED2, MAGEE1, MAGEH1, MAGT1, MALT1, MAML2, MAMLD1, MANSC1, MAOA, MAP3K2,
MAP3K6, MAP3K7CL, MAP3K8, MAP4K2, MAP4K4, MAPK3, MAPRE2, MARCHF6, MARCHF7, MARCKSL1, MAST1, MATK, MBP, MBTPS1, MCEE, MCEMP1, MCM8, MCUB, MDM4, MECP2, MED29, MEF2D, MEIS3, MEIS3P1, MEIS3P2,
MEP1A, MESP1, METRN, METTL18, METTL9, MEX3B, MFGE8, MFHAS1, MGARP, MGP, MICA, MICB, MKLN1, MKNK2, MLLT10, MLLT11, MMRN1, MOB3B, MORC3, MORC4, MORF4L2, MPHOSPH8, MPZL1, MPZL2, MRFAP1,
MRFAP1L1, MRGBP, MRNIP, MRPL43, MRPS21, MRPS31, MRPS6, MSN, MSRB3, MST1, MST1L, MSX1, MT3, MTARC1, MTMR11, MTSS1, MTURN, MTUS1, MXD1, MXD4, MXI1, MXRA7, MYADM, MYH10, MYH9,
MYLIP, MYO1D, MYOM1, MYOM2, MYT1, N4BP2, N4BP2L2, NABP1, NAE1, NAMPT, NAPB, NBR1, NCAPD2, NCK2, NCKAP1, NCKIPSD, NCOA3, NCOA7, NCR3, NDE1, NDFIP1, NDFIP2, NDRG2, NDRG3, NECTIN3,
NEDD4, NEDD4L, NEK1, NELL2, NEO1, NFATC3, NFE2, NFIA, NFIL3, NFKBIZ, NFRKB, NFX1, NFYA, NIBAN1, NIPA1, NIPAL3, NKD2, NKIRAS1, NKTR, NLGN2, NLRP12, NLRP3, NMB, NMRK1, NMT2,
NOD2, NOL9, NOSIP, NOTCH1, NPAS1, NPAS2, NPAT, NPHP3, NR1D2, NR3C1, NR3C2, NRBP2, NRCAM, NRGN, NRIP1, NRIP3, NRM, NRTN, NRXN2, NSMF, NSUN5, NSUN5P2, NT5DC1, NTN5, NTNG2,
NUAK2, NUDT10, NUDT11, NUDT21, NUFIP2, NXPE3, OCEL1, ODAD3, OGA, OGT, OLIG1, OLIG2, OLR1, OSBP, OTUD5, OTULINL, OVGP1, OXNAD1, P2RY10, P3H3, PABIR1, PAFAH1B3, PAG1, PAIP2, PAK1,
PALLD, PAM, PANX2, PAPLN, PAPSS1, PAQR8, PARD6A, PASK, PATJ, PAXBP1, PCBD2, PCBP2, PCF11, PCGF2, PCMT1, PCMTD1, PCMTD2, PCNP, PCNX2, PCSK1N, PCSK5, PCYOX1, PDCD4, PDCD6IP, PDE3B,
PDE4B, PDE4D, PDE5A, PDE6D, PDE7A, PDP1, PDS5B, PDZD4, PELI1, PELI2, PELO, PERP, PF4, PF4V1, PFKFB2, PFKFB3, PFKFB4, PFN2, PGAP2, PGBD1, PGBD2, PGM2L1, PGRMC2, PHAX, PHF13,
PHF20, PHF20L1, PHF3, PHLDB1, PHLPP2, PIAS3, PID1, PIGX, PIK3C2A, PIK3CB, PIK3IP1, PIK3R1, PILRB, PIP4K2B, PIP4P2, PKIA, PKN3, PKNOX1, PLA2G4B, PLAAT3, PLAC8, PLAG1, PLCD1, PLCD3, PLCL2,
PLEK2, PLEKHA1, PLEKHA5, PLEKHA8, PLEKHA8P1, PLEKHB2, PLEKHF1, PLEKHH2, PLEKHH3, PLLP, PLS1, PLXDC1, PMCH, PMCHL1, PMCHL2, PMEPA1, PNISR, PNMA2, PNP, PODXL2, POGLUT2, POLD4, POLR2J, POLR2J2, POLR2J3,
POLR3GL, POMGNT2, POU2F1, POU4F1, PPBP, PPDPF, PPFIA3, PPFIBP1, PPHLN1, PPIL3, PPIP5K1, PPM1B, PPM1K, PPM1N, PPP1CB, PPP1R13B, PPP1R13L, PPP1R16B, PPP1R2, PPP1R2B, PPP1R2P1, PPP1R35, PPP2R5C, PPP3CA, PPP3CB,
PPP3R1, PPP4R3A, PPP4R4, PPP6R3, PRAF2, PRDM1, PRDM8, PRKAA1, PRKAB2, PRKAG2, PRKCA, PRKCB, PRKD3, PRKRA, PRKX, PRKY, PROS1, PRPF6, PRPH, PRPSAP2, PRR14, PRR7, PRRT2, PRRT3, PRUNE1,
PRXL2A, PSIP1, PTCD2, PTCH1, PTEN, PTGER4, PTGR1, PTGS2, PTH2, PTK2, PTK2B, PTP4A3, PTPN12, PTPN22, PTPRA, PTPRC, PTPRK, PTTG1IP, PURA, PURB, PUS3, PWWP3A, PXYLP1, PYGO2, QPCT,
QTMAN, RAB11FIP5, RAB12, RAB22A, RAB24, RAB27A, RAB33A, RAB37, RAB3C, RAB3GAP1, RAB3IP, RABGEF1, RAD21, RADX, RAI2, RALA, RALGPS1, RANBP6, RAP1A, RAP1GAP, RAPGEF1, RAPGEF3, RAPGEF6, RAPH1, RARA,
RARS2, RASA2, RASA3, RASAL1, RASSF1, RASSF5, RASSF7, RBBP5, RBFOX2, RBL1, RBL2, RBM12B, RBM17, RBM33, RBM39, RBMS1, RCBTB2, RCN2, RCN3, RCOR2, RCOR3, RECK, REEP5, REEP6, RELA,
RELL2, REM2, RETREG1, RFC4, RFESD, RFTN1, RFX2, RGS1, RGS16, RGS18, RGS2, RHOC, RIC8B, RICTOR, RIMS3, RING1, RLF, RLN1, RLN2, RMI1, RNASE2, RNASE3, RNASE4, RND1, RNF113A,
RNF114, RNF122, RNF144A, RNF149, RNF157, RNF167, RNF19A, RNF24, RNF38, RNF41, RNFT2, ROBO3, RPA1, RPAP2, RPAP3, RPL13, RPL37, RPL39L, RPP25, RPS23, RPS6KA3, RPS6KA5, RPS6KB1, RRAGA, RRAS,
RSBN1, RSBN1L, RSRP1, RTN2, RTN3, RUNDC3A, RUNDC3B, RUNX2, RUNX3, RWDD2A, RXRB, RYBP, RYK, S100A8, S1PR1, SAMD1, SAMD14, SAMD3, SAMSN1, SAP18, SATB1, SAV1, SAXO6, SBK1, SCAND1,
SCARF2, SCG3, SCNN1A, SDCCAG8, SDHAF3, SDR39U1, SEC24B, SEC62, SECISBP2, SEL1L3, SELENOM, SEMA4D, SEMA4F, SEPHS2, SEPTIN3, SEPTIN4, SEPTIN6, SERINC3, SERINC5, SERP1, SERPINB2, SERPINB7, SERPINB9, SERPINE2, SERPINI1,
SERTAD2, SESN1, SETD2, SF1, SF3B1, SFMBT2, SFR1, SFRP1, SFXN1, SGCE, SGIP1, SH2D1A, SH3BGRL2, SH3BP4, SH3KBP1, SH3YL1, SHISA2, SHMT1, SIAH3, SIK3, SIRPB1, SIRPG, SIRT4, SIT1, SKAP1,
SKP1, SLAIN1, SLAMF6, SLC11A1, SLC16A10, SLC16A11, SLC17A7, SLC1A1, SLC22A17, SLC25A23, SLC25A25, SLC25A29, SLC25A36, SLC25A37, SLC25A4, SLC26A6, SLC2A14, SLC2A3, SLC30A7, SLC35A1, SLC35D4, SLC35E1, SLC38A1, SLC38A2, SLC39A6,
SLC41A3, SLC44A1, SLC44A2, SLC4A8, SLC5A3, SLC71A1, SLC75A1, SLCO3A1, SLCO4C1, SLFN11, SLFN13, SLFN5, SMAD3, SMAD5, SMAD7, SMAGP, SMARCD3, SMARCE1, SMDT1, SMG1, SMIM14, SNAI3, SNAP23, SNRK, SNRNP70,
SNRPD3, SNRPN, SNURF, SNX1, SOCS3, SON, SORL1, SORT1, SOS2, SOX12, SOX18, SOX4, SOX8, SP140, SP140L, SP4, SPATA2L, SPATS2, SPEF2, SPEG, SPG7, SPIN1, SPINK2, SPON1, SPRY1,
SPSB3, SPTBN1, SRD5A1, SRGN, SRSF5, SRSF6, SRXN1, SS18L1, SS18L2, SSH1, SSTR3, ST3GAL1, ST6GAL1, ST8SIA1, STAG3, STAP1, STARD10, STAT4, STIM2, STING1, STK17B, STK26, STK38, STMN1, STMN3,
STPG1, STRADA, STRBP, STX16, STX1A, STX6, STXBP3, SUCNR1, SUN1, SUPT4H1, SUSD3, SUSD4, SV2A, SVIL, SWT1, SYNGR1, SYNJ2, SYNM, SYNRG, SYP, SYT11, SYTL2, SYTL3, TAF15, TAF7,
TAF9B, TAFA1, TAGAP, TANK, TARDBP, TASOR, TBC1D15, TBC1D20, TBC1D31, TBL1X, TBL1XR1, TBL1Y, TBPL1, TCEA2, TCEA3, TCEAL3, TCEAL5, TCEAL8, TCEAL9, TCF7, TCFL5, TEAD2, TENT4B, TENT5C, TEX14,
TGFA, TGFBR2, TGFBR3, THAP1, THBS1, THEM6, THEMIS, TIAM1, TIMM22, TIMP1, TIPARP, TIPE1, TJP3, TKTL1, TLCD3B, TLCD5, TLE3, TLE4, TM2D3, TM4SF1, TM7SF2, TMCC2, TMED10, TMEM106C, TMEM121,
TMEM123, TMEM145, TMEM14A, TMEM154, TMEM156, TMEM158, TMEM167B, TMEM169, TMEM25, TMEM41B, TMEM44, TMEM45B, TMEM52B, TMEM59L, TMEM70, TMEM71, TMEM74B, TNF, TNFAIP3, TNFAIP6, TNFRSF10A, TNFRSF10B, TNFRSF10C, TNFRSF10D, TNFRSF1B,
TNFSF4, TNFSF9, TNIK, TNIP3, TNNT1, TNRC6B, TNRC6C, TOB1, TOPORS, TPM1, TPP2, TPRG1L, TPST1, TPTEP2-CSNK1E, TRA2A, TRAPPC2, TRIB2, TRIM23, TRIM27, TRIM69, TRIM7, TRIP10, TRNP1, TRPC1, TSC22D1,
TSC22D2, TSC22D3, TSHZ1, TSHZ3, TSNAX, TSPAN2, TSPAN33, TSPAN5, TSPAN7, TSPAN9, TSPYL1, TSPYL2, TSPYL6, TTC13, TTC17, TTC21A, TTC3, TTC39C, TUBB3, TUBB4A, TUBG2, TUFT1, TULP4, TUT4, UBA3,
UBAC2, UBALD2, UBE2B, UBE2D2, UBE2H, UBL7, UBQLNL, UGCG, UHMK1, UIMC1, ULBP1, ULBP2, ULBP3, UNC45A, UPF3A, UPK1A, USP32, USP33, USP34, USP36, USP47, USP6, USPL1, UTP23, VAMP1,
VAMP4, VAPA, VCAN, VCL, VCPKMT, VEZF1, VEZT, VHL, VIPR1, VNN1, VRK3, WAC, WDCP, WDR26, WDR33, WDR37, WDR47, WDR54, WFS1, WIPI1, WNK1, WNT1, WNT10B, WNT5A, WRNIP1,
WTAP, XPC, YAF2, YAP1, YBX2, YPEL1, YPEL2, YPEL3, YPEL4, YPEL5, YTHDC1, YY1, ZBTB16, ZBTB20, ZBTB21, ZBTB25, ZC3H7A, ZC3HAV1, ZCCHC24, ZCCHC7, ZDHHC11, ZDHHC11B, ZDHHC13, ZDHHC19, ZDHHC9,
ZFAND1, ZFAND6, ZFP14, ZFP2, ZFP36, ZFP36L1, ZFP82, ZFP90, ZHX3, ZKSCAN1, ZMAT3, ZMYM2, ZMYM5, ZNF124, ZNF136, ZNF143, ZNF148, ZNF217, ZNF22, ZNF25, ZNF250, ZNF260, ZNF274, ZNF281, ZNF286A,
ZNF286B, ZNF287, ZNF346, ZNF365, ZNF398, ZNF467, ZNF518B, ZNF526, ZNF541, ZNF580, ZNF585A, ZNF585B, ZNF607, ZNF644, ZNF664, ZNF670, ZNF775, ZNF786, ZNF791, ZNF800, ZNF821, ZP3, ZRANB1, ZSCAN18, ZSCAN2,
ZSCAN21, ZSWIM1

Study: GSE30933
